# CPC009 HCC515 6H-BRD-K56593336-10.0

Organism: Homo sapiens
Source: Enrichr library LINCS L1000 Chem Pert
Set type: genes differentially expressed after treatment with a drug or compound
Resource: https://clue.io/

Up-regulated or higher (53):
- ABCA1 (ATP binding cassette subfamily A member 1)
- ALDH3A2 (aldehyde dehydrogenase 3 family member A2)
- ALDOB (aldolase, fructose-bisphosphate B)
- AMZ2 (archaelysin family metallopeptidase 2)
- ANK1 (ankyrin 1)
- APOE (apolipoprotein E)
- ATP2B3 (ATPase plasma membrane Ca2+ transporting 3)
- BNC2 (basonuclin zinc finger protein 2)
- BSPRY (B-box and SPRY domain containing)
- C2orf68 (chromosome 2 open reading frame 68)
- CAPRIN1 (cell cycle associated protein 1)
- CDHR1 (cadherin related family member 1)
- CDK6 (cyclin dependent kinase 6)
- CEP97 (centrosomal protein 97)
- CLDN7 (claudin 7)
- CLEC4M (C-type lectin domain family 4 member M)
- CUL9 (cullin 9)
- CYLD (CYLD lysine 63 deubiquitinase)
- DICER1 (dicer 1, ribonuclease III)
- DTL (denticleless E3 ubiquitin protein ligase adapter)
- ERLIN1 (ER lipid raft associated 1)
- FOXC2 (forkhead box C2)
- FZD1 (frizzled class receptor 1)
- GGCX (gamma-glutamyl carboxylase)
- HEBP1 (heme binding protein 1)
- HLTF (helicase like transcription factor)
- HSP90B1 (heat shock protein 90 beta family member 1)
- HSPH1 (heat shock protein family H (Hsp110) member 1)
- HUS1 (HUS1 checkpoint clamp component)
- IGHM (immunoglobulin heavy constant mu)
- INVS (inversin)
- ITSN1 (intersectin 1)
- KANSL1L (KAT8 regulatory NSL complex subunit 1 like)
- KLHL21 (kelch like family member 21)
- MELK (maternal embryonic leucine zipper kinase)
- MPP3 (MAGUK p55 scaffold protein 3)
- NPR2 (natriuretic peptide receptor 2)
- NR0B1 (nuclear receptor subfamily 0 group B member 1)
- NR0B2 (nuclear receptor subfamily 0 group B member 2)
- NREP (neuronal regeneration related protein)
- PHGDH (phosphoglycerate dehydrogenase)
- PMM2 (phosphomannomutase 2)
- POLD4 (DNA polymerase delta 4, accessory subunit)
- PTK2B (protein tyrosine kinase 2 beta)
- RFC5 (replication factor C subunit 5)
- RNF34 (ring finger protein 34)
- SH3BP5 (SH3 domain binding protein 5)
- SLC66A2 (solute carrier family 66 member 2)
- SMC1A (structural maintenance of chromosomes 1A)
- SYNGR3 (synaptogyrin 3)
- UTP14A (UTP14A small subunit processome component)
- ZNF586 (zinc finger protein 586)
- ZSCAN12 (zinc finger and SCAN domain containing 12)

Down-regulated or lower (47):
ACOX1, ADAM17, ADCY9, ALDH9A1, ALDOA, ALG12, ARHGAP33, ARHGEF18, ARMH3, ATXN2L, B4GALT3, BABAM2, BEX4, CALB2, CAPN9, CASP10, CDC14B, CGREF1, CHML, CHRD, CLEC1B, COPS8, COPZ1, CPSF7, DDR2,
DENR, DPT, ECEL1, ETF1, FAM120A, GAR1, GATA3, GFAP, HBB, MAP2K2, MEIS3P1, MRPL24, MT1G, MTMR7, NBR1, NCR3, NRIP3, NRP1, NRSN2, NRTN, RETREG2, RRN3
